Set: LPS BMDM 10 ng-ml 6 hrs GSE78209
Species: Mus musculus
Database: Enrichr library RNA-Seq Disease Gene and Drug Signatures from GEO
Study: GSE78209
Set type: genes differentially expressed between conditions of a GEO RNA-seq study
Resource: http://www.ncbi.nlm.nih.gov/geo/

Up-regulated or higher (551):
Bltp1, Creb5, 9930111J21Rik2, Coxfa4l3, AB124611, Acod1, Acsl1, Actb, Actr2, Actr3, Adap2, Adar, Aff1, Aftph, AI607873, Aida, Aldh1b1, Ankrd17, Anxa6, Anxa7, Aoah, Apobec3, Apobr, Arap1, Arel1,
Arf4, Arhgap17, Arid5a, Ass1, Atf3, Atxn7l1, Axl, B2m, B3gnt2, Treml6, B4galt5, Bak1, Batf2, Bcl3, Bcl6, Bcl9, Bicra, Brd2, Bst2, C3, Calcrl, Calhm6, Capza2, Ca13, Casp1,
Casp8, Ccdc86, Ccl12, Ccl2, Ccl22, Ccl3, Ccl4, Ccl5, Ccl7, Ccl9, Ccnd2, Ccr5, Ccrl2, Cd14, Cd164, Cd274, Cd38, Cd40, Cd44, Cd47, Cd52, Cd53, Cd69, Cdkn1a, Cdkn2d,
Cebpd, Cemip2, Cers6, Cfb, Cflar, Ch25h, Chmp4b, Clcn7, Clec4a1, Clec4e, Clic4, Cmpk2, Cmtm6, Coa5, Coro2a, Cp, Cpd, Cpeb4, Cpne3, AIM1, Csf1, Csf2rb, Csf3r, Ctsc, Cxcl1,
Cxcl10, Cxcl11, Cxcl2, Cxcl3, Cxcl9, Cybb, Cyfip1, Cyria, Cyth4, Daxx, Dbnl, Dck, Ddx5, Ddx60, Dennd1a, Dhx58, Dnaja2, Dnajc13, Dock10, Dock8, Dram1, Dtx3l, Dusp1, Dusp2, Dync1h1,
Dync1i2, Ebi3, Edn1, Ehd1, Ehd4, Eif2ak2, Eif4g2, Eloa, Eng, Ep400, Epsti1, Etnk1, Etv3, Etv6, Evl, Fam53c, Fbrs, Fbrsl1, Fcer1g, Fcgr1, Fcgr2b, Fcgr3, Fcgr4, Fgl2, Flnb,
Fmnl2, Fndc3a, Foxp1, Foxp4, Frmd4a, Fth1, Furin, Fyb1, G3bp2, Gas7, Gbp2, Gbp3, Gbp4, Gbp5, Gbp6, Gbp7, Gbp9, Ggta1, Glipr2, Gm12250, Gvin2, Ifi206, Gm5431, Gvin4, Gna13,
Gng12, Gns, Golga3, Gpd2, Gramd1a, Grina, Gvin1, H2-D1, H2-K1, H2-Q4, H2-T22, H2-T23, H3f3b, Hck, Helz2, Herc6, Hif1a, Hivep2, I830077J02Rik, Icam1, Ier3, Ifi203, Ifi204, Ifi205, Ifi35,
Ifi44, Ifi47, Ifih1, Ifit1, Ifit1bl1, Ifit2, Ifit3, Ifit3b, Ifitm2, Ifitm3, Ifngr2, Igf2bp2, Igsf6, Igtp, Iigp1, Ikbke, Ikzf1, Il10, Il10ra, Il15, Il15ra, Il18bp, Il1b, Il1rn, Il27,
Il2rg, Il4ra, Inpp5b, Iqsec2, Irak3, Irf1, Irf2, Irf5, Irf7, Irf8, Irgm1, Irgm2, Isg15, Isg20, Ist1, Itga4, Itga5, Itpkb, Jak2, Jpt1, Klf6, Kpna3, Kremen1, Lacc1, Lamp2,
Laptm4a, Larp1, Lars2, Lcn2, Lcp1, Lcp2, Ldlr, Lgals3bp, Lgals9, Lhx2, Lilrb4b, Lilrb4a, Lipg, Litaf, Lrch1, Lrrc25, Lrrc8c, Ly6e, Ly6a, Ly86, Lyn, Maf, Map2k4, Map3k8, Mapk1ip1l,
Mapkapk2, Marcks, Marcksl1, Max, Mbnl1, Mcl1, Mcmbp, Mdfic, Mdm2, Mid1, Mlkl, Mmp13, Mmp14, Ifi211, Mndal, Mov10, Mpp1, Ms4a4c, Ms4a6c, Ms4a6d, Msn, Msr1, mt-Atp6, Mt1, Mt2,
Mthfr, Mx1, Mx2, Mxd1, Myadm, Myd88, N4bp1, Naaa, Nampt, Ndrg1, Nfkb1, Nfkb2, Nfkbia, Nfkbib, Nfkbiz, Nfxl1, Niban1, Nlrc5, Noct, Nod1, Nono, Nos2, Notch1, Notch2, Nrp2,
Nsd3, Nt5c3, Nub1, Nupr1, Oas1a, Oas1g, Oas2, Oas3, Oasl1, Oasl2, Ogfr, Or2v1, Parp12, Parp14, Parp4, Parp8, Parp9, Peli1, Pfkfb3, Pgap2, Phc2, Phf11a, Phf11b, Phf11d, Pi4k2a,
Pik3ap1, Pik3cd, Pik3r5, Pim1, Pirb, Plagl2, Plek, Plekha2, Plekhf2, Plekhg2, Plod3, Pltp, Pml, Pnp, Pou2f2, Ppp1r15b, Ppp2r5a, Ppp6r1, Prdx5, Prkx, Prrc2c, Psmb10, Psmb8, Psmd8, Psme1,
Psme2, Ptbp3, Ptges, Ptgs2, Ptk2b, Ptpn1, Ptprc, Ptprj, Pttg1, Ifi213, Ifi209, Rab43, Rab5c, Rab8b, Rac2, Ralgds, Ranbp2, Rap1b, Rap2c, Rapgef2, Rasa4, Rassf4, Rbms1, Rel, Rgl1,
Rhbdf2, Rhog, Rigi, Rin2, Rin3, Ripk2, Rnaset2b, Rnf114, Rnf19b, Rnf213, Rnf31, Rnpepl1, RP24-560O24, Rrbp1, Rsad2, Rtp4, Saa3, Samd4b, Samd9l, Samhd1, Sash1, Sav1, Sbno2, Sdc4, Sec24b,
Selenot, Sema4d, Serp1, Serpina3g, Serpine1, Setdb2, Sh3glb1, Sik3, Sipa1l1, Slamf7, Slamf9, Slc11a2, Slc15a3, Slc23a2, Slc25a22, Slc28a2, Slc2a1, Slc2a6, Slc31a2, Slc7a2, Slco3a1, Slfn2, Slfn5, Slfn8, Slfn9,
Snx10, Snx2, Socs1, Socs3, Sod2, Sos1, Sp100, Sp110, Sp140, Spata13, Spen, Spi1, Sppl2a, Spred1, Srgap2, Srgn, Stard7, Stat1, Stat2, Stat3, Stk40, Stxbp1, Susd6, Syk, Synj1,
Tab2, Tagap, Tank, Tap1, Tapbp, Tarm1, Tax1bp1, Tbc1d13, Tcf4, Tcirg1, Tent4a, Tet2, Tfg, Tgtp2, Themis2, Tifa, Tiparp, Tle3, Tlk2, Tlr3, Tlr9, Tmbim6, Tmem131, Tmem171, Tmem184b,
Tmem192, Tmem229b, Tnf, Tnfaip2, Tnfaip3, Tnfrsf1a, Tnfrsf1b, Tnfsf10, Tnip1, Tnip3, Tor1aip1, Tor1aip2, Tor3a, Tox4, Tpm4, Traf1, Trafd1, Trex1, Trim25, Trim30a, Trim30d, Trip12, Tspo, Txn1, Uba7,
Ubc, Ube2d3, Ube2l6, Ubr4, Usb1, Usp12, Usp18, Usp25, Vasp, Vcan, Vma21, Wars1, Wfdc17, Xaf1, Xdh, Ythdf1, Ywhaz, Zbp1, Zc3h12a, Zc3hav1, Zcchc2, Zeb2, Zfp207, Zfp36, Znfx1,
Zyx

Down-regulated or lower (573):
Gpsm3, Myo1e, Ccl6, Abcc1, Tpt1-ps3, Osbpl8, Clic1, Ran, Nfe2l2, Tmsb10, Tubb4b, Cerk, Gm2a, Adam15, Mcm6, Pitpna, Slco4a1, Raph1, Plec, Rnf44, Tubb5, Polr2a, Ncoa4, Akr1a1, Tmsb4x,
Snrpa, Eef2, Gpr137b, Dap, Gdi2, Ttyh3, Trem2, Eif4b, Rgs19, Anxa5, Prkacb, Arhgef6, Glg1, Nap1l1, Ckb, Tpi1, Zmiz1, Myc, Itm2b, Fnbp1, Slc27a1, Hspa8, Foxm1, Rps20, Hsp90ab1,
Ifngr1, Rap2a, Cmtm3, Rplp2, Lair1, Dnase2a, Serinc3, Apbb1ip, Ergic1, Arhgap1, Gm29216, Il10rb, Cnih1, Rpl18, Cbx5, Reep5, Irf2bp2, Pabpc1, Colgalt1, Ubap2l, Calm3, Eno1, Rrm2, Slc6a8, Sec14l1,
mt-Cytb, Ipo9, Fmnl1, Cep85, Lcp1, Sh3bgrl3, Chd9, Efhd2, Ahnak, Ampd3, Elovl1, Myo9b, Vim, Atp6ap1, Rps17, Ap3d1, Zfp36l1, Wasf2, Abr, Ube2l3, Tuba4a, Rbpj, Ftl2-ps, Rpl41, Nphs1,
Rpl26, Numb, 5031439G07Rik, B4galnt1, Myh9, Atp1a3, Rpl6, Rps28, Plekho1, BC005537, Ybx1, Ftl1-ps2, Kpnb1, Rps5, Lasp1, Rhob, Actg1, S1pr1, Srsf2, Gapdh, Tpm3, Atxn2l, Esd, Hmga1, Rpn2,
Eif4a-ps4, Sqstm1, Dot1l, Lipa, Fkbp1a, Coro1a, Cat, Scamp3, Mif, Calr, Pea15a, Slc43a2, Rtn3, Fam89b, C1qb, Sgpl1, Gm28661, Asap1, Wdfy3, Cux1, Eef1g, Gas6, Hspa5, Rps11, Dock2,
Ap2m1, Wipf1, Myl12b, Angptl2, Slc6a6, Ccnd1, Ptafr, Inpp5d, Chst12, Myo1c, Plp2, Atp6v1a, Nfam1, Rab3il1, Slc7a8, Ubap2, Bltp2, Vat1, Rac1, Stom, Epn1, Rpl32, Cd9, Eif4a1, Snx5,
Rps16, Eif3f, Eif1, Dennd4c, C1qc, Ptp4a2, Dusp7, Grn, Nfatc2, Flna, Gsn, Snx3, Asf1b, Mrtfa, Plcg2, Sf3b4, Sf3a2, Rpl13, Dhcr24, Pcna, Aldoa, Rplp0, Ptbp1, mt-Co1, Mapk3,
Mef2d, Pira2, Cers2, Gpx1, Pcbp2, Atp1a1, Hnrnpf, Hcfc1, Arl8a, Rps10, Ski, Arhgdib, Hmgn2, Ppia, Niban2, Kcnab2, Irak1, G3bp1, Cbl, Scd2, Slc35f6, Ncoa3, Ldha, Heatr5a, Canx,
Cdt1, Actn1, Aprt, G6pdx, Lpl, Rpl8, Sh3pxd2b, Zmiz2, Wwp1, Tuba1b, Itga6, Arrb2, Cdc42se2, Cst3, Pld3, Cd36, Parvb, Nrp1, Npc1, Gabarap, Man2b1, Fam20c, Lgmn, Rps3a1, Lamp1,
Wdr1, Arhgdia, mt-Atp6, Atp6v0c, mt-Nd1, Pdia3, Slc25a3, Cd93, Dusp3, Apobec1, Plxnb2, Plekhb2, Tle5, Rack1, mt-Nd4l, Gstm1, Slc11a1, Plekhm1, Cdk4, Rps13, Rps26, Igf1, Capn2, Sec31a, Iqsec1,
Txnip, Rpl31, Gm10275, Rpl10a, Rpl10a-ps1, Mob3a, Stab1, Nav2, Ctsl, Pgd, Pfn1, Dazap2, Arpc2, Sh2b3, Nt5dc2, Alox5ap, Atp6v1b2, Coro1c, Capg, Vac14, Rpl37rt, Cfl1, Creg1, Slc38a2, Rpsa, B4galt1,
Atp6v0a1, Ctdsp2, Ywhag, Cln6, Ctnnd1, Pid1, Man1c1, Plau, Tgfbi, Rpl10, Rpl18a, Atad2, Dag1, Cdk6, Arpc4, Rpl29, Lgals3, Plxna1, Adam8, Folr2, Fxyd5, Smarcc2, Psap, Maz, Hnrnpul1,
Rpl3, Csf2rb2, Pdxk, Slc3a2, Rpl38, Cotl1, Ctss, Cdk18, Nisch, Rps7, Lrp1, Myo1f, Slc38a12, Mink1, Plxnd1, Lhfpl2, Gltp, Pcp4l1, Emp1, Capns1, Prr13, Cmtm7, Timp2, Tyrobp, Mki67,
Eif5, Slc48a1, Lyz2, Aplp2, Cnbp, Serf2, Shisa5, Gm5148, Degs1, mt-Co3, Rab7b, Cherp, Rps15, Ap1b1, Spp1, Evi2b, Rps18, C1qa, Ctsd, Mafb, Lamtor1, Steap3, Eif4g1, Cd68, Arl8b,
Ptpn7, Nrros, Eif3a, Gm28437, Pkm, Ecm1, Uba52, Mcm3, Gpi1, Basp1, Eif3l, Gna12, Tex261, Lgals1, Zdhhc9, GM11518, Hsp90b1, Nhsl3, Ptma, Pgk1, Pmp22, Igfbp4, Cap1, Hip1, Mknk2,
Pgam1, Cic, Prrc2a, Lat2, Slc37a2, Rps6, Sf1, Laptm5, Mcm2, Ywhah, Lmna, Trp53, Ctsa, Dnmt1, Rps19, Hmox1, Rpl7a, Tpcn1, R3hdm1, Srrm2, Fasn, Pcdhgc3, Crip1, Tkt, Ncor2,
Tlr13, Arhgef7, Rpl28, Card19, Cd300lb, Prdx1, mt-Nd4, Prpf8, Rps23-ps1, Rplp1, Hnrnpk, C5ar1, Iqgap1, Calm1, Zfp36l2, Rps2, Taldo1, Rps24, Spred2, Mcm4, Il7r, Rbbp4, mt-Nd2, Soat1, Rpn1,
Dhrs3, Ubqln2, Tgfb1, Rps29, Pik3cg, Peds1, Vsir, Rtn4, Gnpda1, Csf1r, Jpt2, S100a6, Rab11b, Scarb1, St3gal1, Etv5, Fads1, Rap1gds1, Acp2, Gnai2, Tpp1, Mtrnr2l7, Ucp2, Rps6ka1, Rrm1,
Rab1b, Rps12, Epb41l1, Tuba1c, Nadk, Anpep, E2f8, Rpl4, Hipk1, Rps8, Nfatc1, Hnrnpl, Gramd1b, Mef2a, Dgkz, Glipr1, Eef1b2, Naca, Arrb1, P2ry6, Gusb, Blnk, mt-Nd5, Mapk14, Adgre1,
Sdc3, Tulp4, Prkaca, Cdc42, Stat6, Eif4ebp2, Pld4, Dab2, Gclm, Peak1, Nceh1, Selenop, Arpc1b, Epb41, Rab7, Fam120a, Elk3, Nav1, Pcbp1, Slc35a4, Nfic, C3ar1, Arpc3, Gm12715, Rnh1,
Edem1, Kcnn4, Tnfsf12, Ctdsp1, Anp32b, Ipo5, Tpt1, Sirpa, Rpl7, Fblim1, Apoe, Anxa2, Ptpra, Gpnmb, Gtf2i, Hexa, Clta, Emp3, P4hb, Glud1, Prelid1, Ago2, Pip5k1c, Rnasek, Ninj1,
Vdac1, Rpl23a-ps3, Rpl23a, Eef1a1, Npy, Txn2, Ubald1, Cstb, Rpl19, Ctsb, Ftl1-ps1, Rhoa, Itgb2, Cd84, Pprc1, Gnas, Tagln2, Rps4x, Rpl13a, Mtss1, Actn4, Itgam
